Set: Larotrectinib sulfate_A498
Species: Homo sapiens
Database: Harmonizome dataset Tahoe Therapeutics Tahoe 100M Perturbation Atlas
Description: Larotrectinib sulfate perturbation in A498 cell line (Tahoe Therapeutics)
Set type: drug perturbation
Association: gene-drug perturbation associations by differential expression of gene following drug perturbation
Measurement: gene expression by RNA-seq

Increased expression (100):
SERPINE1, ZFP36L1, ABCA1, RAI14, NRIP1, VIM, SPTBN1, CCL2, NRP2, NAV2, P3H2, VCAM1, CD44, BHLHE40, B2M, CXCL8, TNS3, RND3, STAT1, PTBP3, UACA, GPC6, TRIO, KLF7, SKAP2,
PLOD2, AKT3, ITGAV, RB1CC1, SMAD3, FBXO32, RPS6, TAPBP, CSF1, SOD2, RNF213, TOP2A, MYH9, OPTN, TAX1BP1, CENPF, ARRDC3, APOL1, TGFB2, RIGI, NR3C1, CRIM1, TMBIM6, SPECC1, ARL6IP1,
RICTOR, IFT74, EIF2AK1, MYOF, HERC5, ATP13A3, BICC1, FNDC3B, NUB1, TMED9, SPATS2L, SBF2, PARP14, PLK2, EIF2AK2, KTN1, ADAM10, PALM2AKAP2, LDHA, HSP90AB1, FLNB, MDM2, MT2A, IFIT2, IFIT3,
FAM13A, ETV6, COL4A1, B4GALT1, GPRC5A, GCC2, CALD1, EML4, RACK1, PREX2, AHNAK, CD47, MAP4K4, UBA6, SHB, ITIH5, MARCKS, RPS8, DCBLD2, DDX17, GIGYF2, ZFAND5, COL4A2, MINDY2, IFIH1

Decreased expression (100):
- ASPH (aspartate beta-hydroxylase)
- IGFBP3 (insulin like growth factor binding protein 3)
- HSP90B1 (heat shock protein 90 beta family member 1)
- SPARC (secreted protein acidic and cysteine rich)
- ZSWIM6 (zinc finger SWIM-type containing 6)
- GAPDH (glyceraldehyde-3-phosphate dehydrogenase)
- HSPA5 (heat shock protein family A (Hsp70) member 5)
- CREB5 (cAMP responsive element binding protein 5)
- INTS6 (integrator complex subunit 6)
- RABGEF1 (RAB guanine nucleotide exchange factor 1)
- ARIH1 (ariadne RBR E3 ubiquitin protein ligase 1)
- P4HB (prolyl 4-hydroxylase subunit beta)
- NUP98 (nucleoporin 98 and 96 precursor)
- PKM (pyruvate kinase M1/2)
- POTEF (POTE ankyrin domain family member F)
- MKLN1 (muskelin 1)
- SLC7A11 (solute carrier family 7 member 11)
- SCD (stearoyl-CoA desaturase)
- KCNMA1 (potassium calcium-activated channel subfamily M alpha 1)
- CTSD (cathepsin D)
- UBAP2 (ubiquitin associated protein 2)
- RPS2 (ribosomal protein S2)
- PRKCA (protein kinase C alpha)
- PDLIM5 (PDZ and LIM domain 5)
- EIF3H (eukaryotic translation initiation factor 3 subunit H)
- HM13 (histocompatibility minor 13)
- ANKRD17 (ankyrin repeat domain 17)
- PDIA3 (protein disulfide isomerase family A member 3)
- TUSC3 (tumor suppressor candidate 3)
- RAB10 (RAB10, member RAS oncogene family)
- SEC24D (SEC24 homolog D, COPII component)
- HSP90AA1 (heat shock protein 90 alpha family class A member 1)
- SLC31A1 (solute carrier family 31 member 1)
- ELOVL5 (ELOVL fatty acid elongase 5)
- PHLDA1 (pleckstrin homology like domain family A member 1)
- IARS1 (isoleucyl-tRNA synthetase 1)
- TXNRD1 (thioredoxin reductase 1)
- HIPK2 (homeodomain interacting protein kinase 2)
- CRY1 (cryptochrome circadian regulator 1)
- COG6 (component of oligomeric golgi complex 6)
- GFPT1 (glutamine--fructose-6-phosphate transaminase 1)
- CSNK1A1 (casein kinase 1 alpha 1)
- HMGCS1 (3-hydroxy-3-methylglutaryl-CoA synthase 1)
- CALR (calreticulin)
- SND1 (staphylococcal nuclease and tudor domain containing 1)
- SURF4 (surfeit 4)
- CLTC (clathrin heavy chain)
- SCFD2 (sec1 family domain containing 2)
- ALCAM (activated leukocyte cell adhesion molecule)
- CHCHD2 (coiled-coil-helix-coiled-coil-helix domain containing 2)
- RPS24 (ribosomal protein S24)
- HSD17B12 (hydroxysteroid 17-beta dehydrogenase 12)
- PCSK5 (proprotein convertase subtilisin/kexin type 5)
- INSIG1 (insulin induced gene 1)
- ZNF207 (zinc finger protein 207)
- SUCO (SUN domain containing ossification factor)
- TASOR2 (transcription activation suppressor family member 2)
- AKR1B1 (aldo-keto reductase family 1 member B)
- KDELR2 (KDEL endoplasmic reticulum protein retention receptor 2)
- GNB1 (G protein subunit beta 1)
- FBXO11 (F-box protein 11)
- MON2 (MON2 regulator of endosome-to-Golgi trafficking)
- BPNT2 (3'(2'), 5'-bisphosphate nucleotidase 2)
- AGO3 (argonaute RISC catalytic component 3)
- CMSS1 (cms1 ribosomal small subunit homolog)
- PDXDC1 (pyridoxal dependent decarboxylase domain containing 1)
- NAMPT (nicotinamide phosphoribosyltransferase)
- MRPS6 (mitochondrial ribosomal protein S6)
- GOSR2 (golgi SNAP receptor complex member 2)
- DDIT4 (DNA damage inducible transcript 4)
- GPC5 (glypican 5)
- RPL3 (ribosomal protein L3)
- HERC4 (HECT and RLD domain containing E3 ubiquitin protein ligase 4)
- EIF2AK3 (eukaryotic translation initiation factor 2 alpha kinase 3)
- NOLC1 (nucleolar and coiled-body phosphoprotein 1)
- ACACA (acetyl-CoA carboxylase alpha)
- PTGES2 (prostaglandin E synthase 2)
- PTPRG (protein tyrosine phosphatase receptor type G)
- LRPPRC (leucine rich pentatricopeptide repeat containing)
- ZFAND3 (zinc finger AN1-type containing 3)
- CTBP2 (C-terminal binding protein 2)
- CRK (CRK proto-oncogene, adaptor protein)
- CSTF3 (cleavage stimulation factor subunit 3)
- ANO10 (anoctamin 10)
- MBNL1 (muscleblind like splicing regulator 1)
- NOP58 (NOP58 ribonucleoprotein)
- ALDH1A1 (aldehyde dehydrogenase 1 family member A1)
- GPATCH2 (G-patch domain containing 2)
- SPDYA (speedy/RINGO cell cycle regulator family member A)
- COG5 (component of oligomeric golgi complex 5)
- PCLO (piccolo presynaptic cytomatrix protein)
- TAOK1 (TAO kinase 1)
- RAB7A (RAB7A, member RAS oncogene family)
- RPS5 (ribosomal protein S5)
- HSPB1 (heat shock protein family B (small) member 1)
- EEF2 (eukaryotic translation elongation factor 2)
- PBX1 (PBX homeobox 1)
- TMED3 (transmembrane p24 trafficking protein 3)
- TUBA1C (tubulin alpha 1c)
- SLC7A5 (solute carrier family 7 member 5)
